thymic carcinoma DOID-3284 mouse GSE2501 sample 985
Mus musculus, Enrichr library Disease Perturbations from GEO

Study: GSE2501
Set type: genes differentially expressed in disease samples or models against controls
Resource: http://www.ncbi.nlm.nih.gov/geo/

Up-regulated or higher (261):
2410002F23Rik, 5730408K05Rik, Acaa2, Aco2, Actn1, Adam19, Adh5, Agfg1, Ahcyl1, Ahnak, Akr1a1, Akr7a5, Aldoa, Anxa11, Ap3b1, Apoe, Arfgap2, Atp5c1-ps, Atp5f1c, Atp5f1e, Atp5mk, B2m, Btf3, Bzw2, C1qa,
C1qb, C1qc, C3, C4a, Ccl8, Cct4, Cct5, Cct8, Cdca7, Cdk2ap1, Cdk4, Chchd3, Chd4, Cnbp, Cox5b, Cox7b, Cpt1a, Crip1, Ctps1, Ctss, Cyc1, Dazap2, Ddb1, Ddit4, Desi1,
Dipk1b, Dnaaf10, Dscaml1, Dtx1, Dynlt1a, Eif2s1, Eif3d, Eif3g, Eif3l, Elovl5, Endou, Eno1b, Entpd4, Erh, Fasn, Fbl, Fbp1, Fkbp5, Fyn, Galk1, Gapdh, Gar1, Gas5, Gdpd3, Ggta1,
Glrx3, Gm10221, Gm11353, Gm11847, Gm15772, GM20341, Gm6570, Gpc1, Gpi1, Gsk3a, Gstp1, Gzma, H1f0, H2-T13, H2ac6, Hba-a1, Hba-a2, Hbb-b1, Hbb-b2, Hdgf, Hes1, Hint1, Hk1, Hmgn1, Hnrnpd,
Hpcal1, Hprt1, Hsp90ab1, Hspa9, Hspd1, Dap, Id2, Ifi211, Igkc, Igkv6-23, Impdh2, Inppl1, Itgb1, Itpr2, Laptm4a, Larp1, Ldha, Lef1, Lgals3bp, Lmo4, Ly6c1, Lyz2, Mdh2, Mfhas1, Mia2,
Mrps34, Mt2, Mtmr9, Mtv43, Naga, Nav2, Ndrg1, Ndufb5, Ndufv1, Nhp2, Nisch, Myc, Notch1, Notch3, Npm1, Nt5dc2, Nucleolin, Nutf2, Pabpc1, Pabpc4, Pcbp1, Pcbp2, Pdgfrb, Pgam1, Pgk1,
Pgls, Phlda1, Phpt1, Pkm, Plac8, Pltp, Ppp1r14b, Ppp1r21, Prdx1, Prmt1, Psat1, Psma3, Psma4, Psma6, Psmb10, Psmc6, Psmd6, Ptcra, Ptma, Ptpn22, Pycr2, Rack1, Ran, Rbm3, Rgs10,
Romo1, Rpl10, Rpl10a, Rpl13a, Rpl19, Rpl21, Rpl22l1, Rpl23a, Rpl27a, Rpl3, Rpl34, Rpl36, Rpl37, Rpl5, Rpl6, Rpl7, Rpl7a, Rpl8, Rplp0, Rps10, Rps15a, Rps17, Rps18-ps6, Rps19, Rps2,
Rps24, Rps26, Rps27a, Rps28, Rps3, Rps4x, Rps6, Rps7, Saa3, Sbf2, Scd2, Sdhd, Sf3b6, Slc11a2, Slc25a39, Slc25a4, Slc29a1, Slc7a5, Snhg1, Snrpe, Snu13, Snx6, Spats2, Sptssa, Srm,
Srp9, Srsf6, Sumo3, Svil, Taf1d, Tagln2, Tcf12, Tcirg1, Tcrg-C, Tkt, Tmem176b, Tnnt1, Tpi1, Tpt1, Trbv1, Trbv3, Trgv2, Trgv3, Trim28, Trp53, Tspan9, Tsr1, Tubg1, U2af2, Uqcr10,
Uqcrb, Uqcrc2, Uqcrq, Vars1, Vmp1, Xrcc6, Ybx1, Ywhaq, Zap70, Zfp36l2, Zfp706

Down-regulated or lower (339):
Tubb2a, Rhoh, Arid1a, Actb, Plk3, Rnasek, Idh2, Ezh2, Atg12, Brox, Ubb, Lcp2, Gtf2h4, Saraf, Actg1, Irag2, Sri, Ubc, Gabbr1, S100a13, Tmod3, Ramp1, Pdhb, Sun2, Icam2,
Smarcd2, Cog6, Rpl28, Arhgdia, Tspo, Surf4, Clk1, Jpt1, Plxnd1, Tsc22d4, Cd3g, Bcl6, Tmsb10, Hdac7, Cytip, Crlf3, Erdr1x, Ifngr1, Tuba1b, A630038E17Rik, Lrch4, Ctsl, Rac2, Atp1b3, Rabac1,
Pnrc2, H2-K1, Arhgap45, Trir, Flii, Kif11, Gps1, Pptc7, Fkbp8, Itk, Uvrag, Elavl1, Midn, Map1lc3b, Sf3a2, Ewsr1, Gtf2b, Septin9, Cdkn2d, Tuba1a, Rasal3, Lsp1, Rnf167, Anp32e, Hp1bp3,
Ly6d, Apbb1ip, Rsrp1, Fam117a, Gnas, Atl2, Jak1, Selplg, Fam107b, Rassf5, Ezr, Zfp36, Satb1, Gng5, Dynll1, Jund, Ccng2, Atp6v0c, Tcrb-J, Top2a, Tbxa2r, Ssna1, Dck, H2-T11-ps, Hnrnpl,
Gimap4, Atp5po, Tle5, S100a11, Ppia, Dusp2, Mast3, Septin7, Cd48, Mif4gd, Lgals1, Ets2, Ccr9, Cdc20, Msn, Clk3, Nherf1, Hmgb1, Rps16-ps2, BC094435, Dhrs3, S100a10, H2-K2, Ypel3, Arf5,
Hacl2, Btg1, Mbtps1, Tmpo, Nfkbia, Plk1, Cks2, Wbp1, Pim1, Ptms, Sla, Oga, Rag2, Spns1, Smdt1, Gabarap, Ppp4c, Csrp1, Cd1d2, Dntt, Add1, Ube2s, Anp32b, Trim11, Reep5,
Smarca4, Nbeal2, Csnk1g2, Syf2, Tuba1c, Mknk2, Dync1h1, Prc1, Nsg2, Atp2a3, Smc4, Plp2, Ubl5, Epc1, Clic1, Lck, Uqcrh, Trpc4ap, H2-D1, Lbr, Mxd4, Cnot1, Cyb5a, Selenot, Hibadh,
Id3, Slfn2, Btg2, Abhd8, Gpsm3, Ccnb2, Dtx2, Cd6, Arpc3, Cdk1, Cbfb, Idi1, Gnai2, Sema4d, Bcat2, Arhgef1, Srsf2, Mcm7, Ppp3r1, Capn3, Ptp4a3, Nsmce1, Cd52, Znrf1, GM19286,
Gnb2, Pcna, Oaz1-ps, Cd99, Cerk, Snx3, Rnf5, Kdm3b, Ftl1-ps2, 1700097N02Rik, Bud31, Scamp3, Twf2, Cd8a, Fermt3, Ssbp2, Snrpb, Sh3gl1, Ywhah, Mcl1, Itpkb, Coro1a, Cd74, Capn1, Sft2d1,
Calm1, Ndufa7, Anxa2, Selenoh, H2-Q7, Rgs14, Emp1, Mark2, Cd4, Rmnd5a, H2-Aa, Sin3b, Laptm5, Tnfrsf18, Myb, Ldb1, Anapc5, Adcy6, Ltb, Arhgdib, Acyp1, Myl12b, Tcf7, Cyba, Anxa5,
Snrpg, Rgcc, Emg1, Ywhaz, Pstpip1, Ppp1r18, Stk38, Sit1, Ptprcap, Cd3e, Ighm, Tmem160, Rps11, Stag2, Socs1, Gsn, Ccnd3, Itgb2, Ccnf, Ankrd28, H2az2, Cnot2, Llgl1, Rplp1, Dgka,
Gmfg, Stmn1, Cd5, Cfl1, Eef1a1, Cd8b1, Gdi1, Etnk1, Mef2d, Mir142hg, Il17ra, Rps27rt, Trim27, Dnai4, Cd27, Arpc1b, Edf1, Ddx5, Trav9d-3, H2ax, Myl12a, Tomm34, Taf1c, Tgfb1, Tmsb4x,
Mprip, Ccna2, Atox1, Grk6, Trpv2, Cyfip2, Shisa5, Thy1, Arln, Rag1, Tubb5, Ctdsp2, Gpr162, Stx5a, Rps5, Ndufb7, Chd1, H6pd, Arl6ip1, Mns1, Calm3, Gm7367, Rpl13, H2-Eb1, Top1,
Rab8a, Haus3, Polr2a, Eif1, Supt4a, Rbm38, Mien1, Kcnh2, Myh9, Fcho1, Bcl2l1, LOC381765, BC017643, Trim59
